# Cortex RNA M11 Module (Greenyellow) PMID26900923

Organism: Mus musculus
Source: Enrichr library HDSigDB Mouse 2021
Set type: gene signatures collected for Huntington's disease research
Resource: https://www.hdinhd.org/

Genes (103):
Acot11, Fxyd1, Aldh1l1, Csrp1, Rbp1, Ntsr2, Axl, Adgrl4, Ctsd, Acy1, Tpcn1, Msn, Pbxip1, Aldh7a1, Rhoc, Epb41, Cntfr, Kif22, Dmp1, Prodh, Mfge8, Masp2, Atp1b2, Vamp8, Slc38a3,
Glipr2, Pttg1ip, Hadha, Mt3, Slc25a23, Itgb5, Acsbg1, Nxn, Phyhd1, Timp4, Clu, Lrp4, Fam107a, Crot, S1pr1, Kif1c, Adipor1, Ankrd23, Gpr108, Phka1, Acss1, Gpr37l1, Ddhd1, St3gal4, Spx,
Ltc4s, Ift27, Pltp, Amt, Mlc1, Hsd3b7, Heph, Ppara, Lcat, Ptdss2, Cth, Pygm, Sardh, Hopx, Eva1a, Klhdc7a, Selenop, Tubb2b, Scara3, Rras, Rassf2, Idh2, Epas1, Mmd2, Serf2,
Tmem208, Pygb, Kyat3, Plcd4, Aco2, Prdx6, Npc2, Thrsp, Hepacam, Ndrg2, Cmtm5, Aldoc, Ctdsp1, Atp1a2, Abhd4, Slc7a10, Acsl3, Ak3, Adgre5, Kcnq1ot1, Gstm2, Fbln2, Hspb8, Itga7, Gpc5,
Cpt2, Tmbim1, Nat8f6

Study: PMID:26900923
